TGFB1I1 KD human GSE47203 sample 1823
Homo sapiens, Enrichr library Gene Perturbations from GEO

Study: GSE47203
Set type: genes differentially expressed after knockdown, knockout, mutation or overexpression of the named gene
Resource: http://www.ncbi.nlm.nih.gov/geo/

Up-regulated or higher (252):
ABCA1, ABI3BP, ADGRL2, ADH5, AKR1C3, AMMECR1L, AMPD2, ANGPT1, ANKEF1, ANKRD42, ANKRD46, ANXA10, APPBP2, ARL15, ARMCX3, ATG4A, ATXN7L3, ATXN7L3B, BAGE4, BDKRB2, BDNF, BEX4, BKGD, BMF, BTN3A1,
C11orf71, C12orf60, C15orf61, C7orf25, CBLB, CCNE1, CGA, CHAC1, CHD6, CHFR, CLCN3, CLCN6, CLDN1, CLIP3, CNDP2, CNST, COG6, COL1A2, COLEC10, CPEB2, CTNS, CYB561D1, CYP1B1, CYP4A11, DAGLB,
DCBLD1, DDIT4, DDX10, DDX3Y, DENND11, DGKB, DHX40, DIO2, DISP1, DNAJB9, DNAJC16, DOCK10, DYNLT3, EDNRA, EFL1P1, EFNA5, ENTPD7, ERCC5, ETFDH, FABP4, FAM120C, FAM217B, FBXO32, FDXACB1, FIG4,
FLJ25715, GABPA, GBA2, GK, GPCPD1, GPR137C, GPR37, GPR75, GRPR, GSPT2, GSTA4, GYPE, HBE1, HBP1, HEATR5B, HMBOX1, HPDL, HSPB8, HYCC2, IFITM10, IL1A, IL24, INPP1, INSIG1, IREB2,
JARID2, JMY, KCNK2, KDM5B, KIAA1614, KLHL9, KPNA5, LAMC2, LGALS13, LINC00654, LOC339803, LOC388022, LURAP1L, LXN, LZTFL1, MACIR, MAP1A, MBTPS1, MEG3, MET, MFSD8, MICU3, MIR155HG, MIR21, MIR22,
MIR221, MIR222, MIR31, MIR31HG, MIRLET7A2, MLLT11, MMP13, MOCS3, MOGS, MSRB3, MTHFR, MYO1D, NEK10, NEU1, NGRN, NIPAL3, NME7, NOAZFP, NRBF2, NUBPL, NUDT12, ODR4, OR51B2, OR51B4, P3H2,
PCDHB14, PCDHB15, PCDHB5, PDCD4, PDP2, PEX12, PGM2L1, PHF10, PIAS3, PIP4K2A, PLA2G4A, PLEKHM1, PLPP3, PPARA, PPP2R1B, PPP2R5B, PRKG1, PSG2, PTGR2, PTPMT1, PTPN1, PTPN13, PUS3, RAD54L2, RBMY2EP,
RCHY1, RELN, RIT1, RNPC3, RPSAP52, SARM1, SBNO1, SCG2, SCG5, SEL1L, SELPLG, SGCZ, SKIC8, SLC14A1, SLC16A13, SLC16A4, SLC16A6, SLC17A5, SLC25A14, SLC25A20, SLC25A45, SLC2A14, SLC2A3, SLC33A1, SLC35D4,
SLC36A1, SLC38A6, SLC4A4, SLC67A2, SNCA, SNORA60, SNORA62, SNORD68, SOCS5, SPINK1, SPP1, STX12, SUSD1, SYT14, TADA2B, TAPT1, TATDN1, TBC1D7, TCP11L2, TFAP2C, THG1L, TM4SF19, TMEM106A, TMEM150A, TMEM186,
TMEM267, TNFRSF11B, TOM1, TOMM20, TRIM13, TRPS1, TSLIG2, TWNK, UCN2, UNC50, USP4, UTP3, WDPCP, WDR48, WIPI1, WSB1, YOD1, YPEL5, ZBTB18, ZC3H8, ZKSCAN1, ZNF284, ZNF512, ZNF558, ZNF805,
ZNF841, ZNHIT6

Down-regulated or lower (348):
AKR1C2, MNS1, DUSP29, NUF2, ASAP2, CCN2, RACGAP1P1, DHFR, SPC25, DNPEP, H2AC7, SGO1, FAM111A, CEP78, FANCD2, MIR193A, MPP4, CDKN3, H3C11, CMTM6, PALM3, SPC24, CRTAP, ESCO2, H1-0,
HJURP, CKAP2L, GRAMD1A, H2BC13, CCNF, FLJ16171, H1-4, H3C10, CCNA2, RNASEH2A, PBXIP1, H2BC12L, CENPF, H3C3, PTTG1, H3C1, TRIP13, LKAAEAR1, FIRRM, DHRS2, RAD51AP1, XRCC3, MELK, H3C2, LITAF,
H4C13, H2AC20, TIPE3, KIF14, GNA11, H2BC15, MYBL1, NCAPH, EFCC1, CIT, H2BC6, KNL1, IRGC, H2AC8, ZWINT, SPANXA2-OT1, CDC25C, ETV2, CKS1B, H2AX, CDCA5, PLK4, FAM32A, FAM20C, MIR150,
H1-1, ZNF714, PCLAF, GAS2L3, CCNB1, ANLN, SMC4, HMGN2, FZD1, HSP90AA4P, ANXA2P1, H4C1, ERLIN1, SACK1D, PLAU, GOLGA6C, PRR11, VRK1, SKA1, H2AC13, FAM43A, LHFPL6, CCDC15, CDCA3, MED28,
NCAPG2, KIF15, C11orf86, H2AC18, MFHAS1, GPD2, DIAPH3, H4C2, CENPE, NUSAP1, NDC80, TCF19, CDK1, GTSE1, TMSB4XP6, LY6G6C, LOC100130872, CDCA4, ZGRF1, CDC20, SERPINE1, RRM2, IGLON5, RECQL4, DBNDD1,
H1-3, H2BC20P, H3C7, NCK2, GOLGA6L2, H2BC8, DENND5B, GOLGA6B, ZNF208, HSP90AA6P, HSP90AB2P, GPRC5B, GINS1, KIF11, FOXM1, H4C5, TGFB1I1, ADAM21P1, SNORD42A, NCAPD2, H2BC3, ZNF493, NEIL3, LINC02694, SEPT5-GP1BB,
OGFRL1, ASPM, KIF20B, TUBBP5, H2AC16, UPK1A, COBLL1, TTK, SLC43A3, APOBEC3B, BIRC5, GPSM2, KIF4A, H2AC21, USP37, RACGAP1, H2AC15, ZNF257, FHL2, PGD, PLK1, RNF26, MND1, KIF4B, MRE11,
ERGIC2, CDC23, H2BC17, MIS18BP1, CKAP2, H1-5, C2CD2, SLC12A7, TROAP, CEP128, RRM1, SHCBP1, PAG1, CEP170P1, CDRT15P3, ASF1B, CDC45, CEP55, KIFC1, SGO2, NEK2, TNNT2, MCM8, CSE1L, STIL,
STMN1, MKI67, H3C13, CENPW, ZNF69, CHML, TOP2A, RUMY4, H4C15, ZNF268, ACBD5, MTBP, FANCI, CDR1, ZXDA, LMNB1, MYBL2, DEPDC1, FAM27C, H2BC10, H2AC6, CENPM, SCARA3, CENPQ, ZNRF2,
HMMR, DCK, CKS2, LOC653924, H4C3, BRIP1, HSP90AB1, CYS1, CLSPN, CENPK, TMSB4XP2, POC1A, TUBB4A, TMEM106C, FAM25A, EVI2B, H2AC12, ZNF487, LOC1720, MAD2L1, TIMP3, PRXL2B, ZWILCH, LMNB2, INAVA,
ETS2, DTYMK, H4C14, ARHGAP19, H3C8, ZNF90, DLEU2, SHMT1, PLAT, IGHG1, SPDL1, H1-2, KPNA2, CA12, H2AC11, KIF23, AURKB, TACC3, APAF1, TNIK, H4C4, CHTF18, CRISPLD2, PIMREG, CENPU,
PBK, CCDC27, SNORD25, CDK6, PRC1, GOLGA6L5P, UBE2C, PXMP2, OIP5, TK1, HMGB2, GGH, H2BC9, IGF2BP2, TEX30, RUMY1, PSG8, HMGB1, IGHD, TUBB2A, SPAG5, RNASE3, H2BC14, IQGAP3, BUB1,
H3C12, KIF22, DLGAP5, H2AC17, KIF2C, SAC3D1, CDCA2, MESP1, ZNF681, H4C12, H2AZ1, PLAC8, H2BC7, KIF18A, MIR181C, CENPI, CTDSPL2, CST1, TPX2, MIR197, CCNB2, VPS26A, SMC2, ZNF738, ODAD2,
HSF1, KPNB1, KRT6A, H2BC4, KIF18B, H2AC4, ECT2, ARHGAP11A, KIR3DS1, CCDC18, AURKA, CHTF8, ARHGAP11B, CDCA8, MOB1A, APLN, UBE2S, ARPIN, SNX12, TGFBR3, NINJ1, CENPA, PCBD1
